Organism: Homo sapiens
Source: Harmonizome dataset NIBR DRUG-seq U2OS MoA Box Gene Expression Profiles
Set type: drug perturbation
Association: gene-drug perturbation associations by differential expression of gene following drug perturbation
Measurement: gene expression by RNA-seq

Increased expression (1):
NBEAL1

Gene set: BD-48-JW52_0.1uM
Dose=0.1uM, (R)-6-(4-(Morpholinomethyl)phenyl)-N-(1-phenylethyl)-7H-pyrrolo[2,3-d]pyrimidin-4-amine, Inhibitors of Signal Transduction Pathways;Receptor Tyrosine Kinase Inhibitors targeting EGFR, ERBB2, KDR (Novartis, 10158668)
Link: https://pubchem.ncbi.nlm.nih.gov/compound/10158668
